Organism: Homo sapiens
Source: Enrichr library LINCS L1000 Chem Pert
Set type: genes differentially expressed after treatment with a drug or compound
Resource: https://clue.io/

Up-regulated or higher (30):
ABHD4, AKIRIN2-AS1, AKR1A1, ANGPTL2, ATP2B2, BBS4, CCNC, CD84, CDC14B, CDKN2A, CHI3L1, CHML, CLSPN, CMPK1, CPNE3, CRB1, CYP3A43, DPF2, DYNLT3, ENPP1, EPS8L1, FKBP4, GCNT2, GTSE1, IFNA2,
ITGA2B, LEF1, LOC100508797, ST6GAL1, VAMP3

Down-regulated or lower (29):
ADD3, ARL6IP4, BEX4, BICD2, BMP15, CAD, CAMSAP2, CDC27, CDC45, CLEC7A, COL4A3, COX7A2, COX7B, DNAJC16, DR1, DUT, EIF5A, EPB41L1, GRM4, GUF1, IL1B, IMPDH1, ITFG1, MTCL1, NPRL2,
PPFIBP2, TCF20, TCP11L1, TRIB1

Gene list: CPC008 HT29 6H-BRD-K06436323-10.0
